Sea Water In-Vitro In-Vivo GSE143378 3
Mus musculus, Enrichr library RNAseq Automatic GEO Signatures Mouse

Study: GSE143378
Set type: genes differentially expressed between conditions of a GEO RNA-seq study

Up-regulated or higher (250):
Gm12252, Gda, Ier3, Ms4a18, Lrg1, Vmp1, Cd2ap, Tmem181b-ps, Pitpna, Hk2, AA986860, Arih2, Crispld2, Crybg2, Plekha5, Aldh1a3, Arhgap17, Stat3, Ewsr1, Safb2, Prdm1, Sbf2, Smad1, Ranbp9, Rgs16,
Sbno2, Cirbp, Kdm7a, Dmbt1, Cd163, Tdg-ps2, Atp6v0a1, Hs6st1, Reg3a, Itgb3, Krt7, Gem, Cd14, Nos2, Cd38, Eps8l3, Nt5c2, Gm12219, Samd8, Naip5, Wwc1, Zdhhc15, Mbd2, Il4ra, Mta3,
Trim40, Adamts1, Clca4b, Dazap2, Vps4b, Fhip1a, Gm43213, Lamc2, Fam76b, Cebpd, Pard6b, Tut7, Patl1, Apold1, Polr3c, Vipr1, Nfil3, Pde9a, Slc10a6, Reg3b, Rlim, Mmp19, Tjp2, Gm15280, Alpk1,
Slc25a28, Rps6ka4, Mgat4b, Bco2, Ddx3x, Xrn2, Smarcd1, Nf2, Naip6, Thrap3, Apod, Coro2a, Fam117b, Sphk1, Hnrnpl, Taok3, Dcp2, Gm44216, H2-Q4, Serpina3n, Vps11, Ceacam1, Itga2, Chd9, Casp4,
Gabpb2, Sik1, Scamp2, Prom1, Ddit4, Kif13a, Muc13, Lmo7, Tnf, Plaur, Coro1c, Mocs1, Gan, Pappa, Thpo, Elac1, Tatdn2, Tgfbr3, Fubp3, Hnrnpdl, Ksr1, Ppp4r1, Arnt, AI661453, Ildr1,
Cilk1, Maff, Apaf1, Nipal1, Gpnmb, Usp6nl, Nras, Klf7, Pgs1, Mark2, Miga1, Zc3h12a, Zc3h3, Rock2, Dnah17, Srrm1, Nus1, Utp3, Gprc5a, Otud7b, Tnik, Wasf2, Fundc2, Tmem170b, Ik,
Il1rn, Cldn4, Reg3g, Rnf40, Mrpl27, Lrrc47, Ctnnal1, Il7, Mchr1, Inhbb, Ifngr1, Arid5a, Vps37b, Gxylt1, Clint1, Baiap2, Vmn2r10, Efcab5, Rela, Ptp4a2, Ano9, Cgn, Gm12251, Sppl2a, Ccdc116,
Sidt1, Pabpn1, Nsf, Smurf1, Neurl3, Tat, Parp4, Safb, Nfkbia, Ptp4a1, Prrg4, Ythdc2, Twf1, Klf6, Fbxo34, Lbp, Rdh16, Adamts4, Hsd11b2, Adamts15, Efhd2, Tax1bp1, Hnrnpd, Rap1b, Ly6g,
Acin1, Tmem181c-ps, Ddx46, Gpx3, RP24-560O24.2, Ttc22, Klf5, Gm44420, Ankrd16, Slc6a6, Tjp3, Tifa, Gm14300, Prpf38b, Bcap29, Bach1, Duoxa1, Bin3, Card14, Tmem181a, Ablim1, Ptpn1, Sltm, Reg3d, Ifnlr1,
Cobll1, Per1, B4galt1, Rrbp1, Eif2s2, Tnfaip1, Stk24, Mapk6, Smad4, Prkab1, Myo18a, Slc43a3, Lgmn, Srcap, Stk40, Lcn2, Sart1, Pan2, Ctla2a, B4galt6, Efl1, Pdgfa, Rassf4, Piga, Camk2d

Down-regulated or lower (250):
B3galnt2, Acyp1, Wfdc1, Ltbp4, Foxa3, Hikeshi, Tmod4, Tmem132a, Rtn4r, Fdxr, Ddc, Cep41, Maged2, Csad, Stxbp4, Twsg1, Anxa6, Cd320, Fbxl22, Fras1, Fgf11, Nrp2, Fbf1, Plbd1, Axin2,
Pycr3, Tmem109, Tppp3, Grip2, Gm15515, Gm4631, Rbm10, Bcam, Pkia, Cpn1, Hsd3b7, Copz2, Slc29a1, Boc, Sorbs2, Tecpr2, Slitrk6, Spsb4, C2cd3, Hsph1, Pex5l, Plxnb1, Afg1l, Gvin-ps5, Ifi27,
Cldn15, Slc2a10, Rnase4, Dpt, Plxna3, Ptger3, Tnfrsf19, Prnp, Gvin5, P4ha1, Arfgef3, Ca2, B3galt2, Slc16a7, Fndc5, Ccdc3, Cd44, Ppp1r26, Pcdh18, Arhgap24, Rgcc, Fzd7, Enc1, A4gnt, Cnn1,
Ahsa2, Notch1, Fat4, Lpcat2, Hacd4, Ang, Clps, Akr1c14, Zfp873, Pomt2, Dnai4, Sord, Ptn, Epha4, Usp31, Mib2, Trim47, Bambi, Cnn3, Tppp, Prss36, Dclk1, Tarbp1, Zbtb38, Ptpn14,
Tspan12, Samd5, Six5, Ptcd3, Cd81, Banp, Hsp90aa1, Tmem33, Abhd8, Stip1, Igsf10, Zfp40, Dnaaf9, Slc25a35, Ift70b, Pds5b, Sema5a, Dach1, Kif3c, Ears2, Gm12941, Irf3, Tbc1d4, Brpf1, Ugt2b5,
Efcab14, Maged1, Fgf1, Syt3, Trim45, Ctf1, H2bc4, Zfp93, Rgmb, Fzd10, Ints10, Ephb3, Cdk6, Lgr5, Aadac, Nherf2, Slc16a9, Gm27149, Armcx3, Fxyd3, Parp1, Zfp266, Tnni1, Chpt1, Flrt2,
Rtkn, Papss1, Golph3l, Angptl2, Cgref1, Spice1, Npy4r, Itpr1, Cd24a, Tspan3, Uros, Rpgrip1l, Prkar2b, Slc50a1, Pln, Cdo1, Ffar2, Nxpe2, Kcnn4, Fgfr3, Cdca7, Pomgnt2, Pcdh17, Zfp493, Tpm1,
Mmd, Otc, Cdon, Rnf32, Mkx, Kank4, Tspan9, Bicd2, C1qtnf3, Col14a1, C2cd4c, L2hgdh, Lsr, Cttnbp2, Fkbp9, BC021891, Greb1, Ahsa1, Dzip3, Abcg8, Hc, Sult1c2, Arhgef10, Scx, Fat2,
Tert, Gatd3a, Rnf43, Tvp23b, H3c14, Rab7b, Scin, Cyp2c69, Chid1, Serpinh1, Mtch2, Spata17, Adamts16, Mmaa, Fam3d, Smo, Fzd2, Aqp1, Kazald1, Mroh8, Aplnr, Ephx1, Comt, Piwil4, Abcg5,
Klhl8, Apba3, Mgme1, Cmah, Zfp260, Nnt, Alms1, Armcx6, Ascl2, Eml1, Josd2, Mex3a, Zfp808, Rhbdl3, Creb3l4, Gm11225, Rcn1, Dagla, Hao2, Zmym1, Afm, Kdm1b, Zfp41, Traf1, Shf
